LJP005 MCF7 3H-dasatinib-1.11
Homo sapiens, Enrichr library LINCS L1000 Chem Pert

Set type: genes differentially expressed after treatment with a drug or compound
Resource: https://clue.io/

Up-regulated or higher (46):
ADAM10, ADD3, AKAP12, ARHGAP29, BCAM, CLPX, CXCR4, DHRS2, ECM1, EDEM1, FSTL1, FUCA1, FYN, GALC, GNG11, HBE1, HHEX, IFI16, IGF2BP3, IGFBP7, IGL, IL7R, INTS3, JCHAIN, KCTD12,
LDHB, LEF1, MARCKS, MT1E, MT1F, MTCL1, NETO2, NREP, PRUNE1, RBM47, RETREG1, RFTN1, SCYL3, SLC16A3, SLC37A4, SLC3A1, SNCA, SRGN, TARBP1, TFPI2, VIM

Down-regulated or lower (67):
LMO3, FOS, PTGIS, NRIP1, MAFF, PDLIM1, COMP, PKP1, ENPP1, KLK6, KLK11, LRRC15, CTSK, CRYAB, CHI3L1, EDNRA, EGR2, SMAD3, FOLR1, EGR1, RBPMS, SYNJ2, NLGN4X, SFN, ECM2,
RBP4, SCRG1, SERPINA3, SOX4, CDH11, G0S2, CP, SRPX2, ETV1, SERPINF1, INHBA, SELENOP, SH3BGR, SPP1, SPAG4, FAS, GPNMB, TUBB2A, EGR3, RGCC, VAT1, TRPS1, IGF2BP2, JUNB, NEBL,
GREB1, FAM117A, HSPH1, INHBB, ADGRG2, FOSB, LTF, OLFML3, ACTA2, CYP1B1, TRA2A, TPD52L1, AMD1, ARPP19, COL11A1, CSTA, AGR2
